# Cilostazol_HepG2/C3A

Organism: Homo sapiens
Source: Harmonizome dataset Tahoe Therapeutics Tahoe 100M Perturbation Atlas
Set type: drug perturbation
Association: gene-drug perturbation associations by differential expression of gene following drug perturbation
Measurement: gene expression by RNA-seq

Cilostazol perturbation in HepG2/C3A cell line (Tahoe Therapeutics)

Increased expression (100):
IGF2, VEGFA, SERPINA3, EEF1A1, TF, RPS3, BHLHE40, RPL23, EEF2, TNS1, RPL37A, SPTBN1, IGFBP1, ORM1, DHRS2, NACA, HIF1A, RPS18, COL7A1, DTNA, EIF4B, RPS21, BNIP3, MYH9, HSPH1,
EGLN1, NECTIN2, PRELID2, NFE2L1, RPL31, AHDC1, USP47, OPTN, ICAM1, RPS7, RPS17, MT1G, SF3B1, KRT18, HLF, UBAP2L, SSR1, RPL7A, EWSR1, PPARD, MAFF, ATP1A4, TFF1, DNAJB1, RPL9,
TM9SF2, RPS12, SLC41A2, SOX9, HNRNPDL, FHIT, PLEC, RPL38, JAG1, IQSEC1, PARP4, ARRDC3, IFNGR2, PTPRH, EIF4H, SHB, SMTN, CCL20, CST3, ABI1, DDX39B, FURIN, PRKCZ, PGM3, TNFAIP3,
PNN, KMT2D, HNMT, NSA2, MIER1, LSM14A, RPS15A, OS9, SRSF6, DNMBP, SIAH1, FSTL3, RPS15, RAPGEF1, AFDN, OGFOD1, SMURF1, APMAP, SREBF2, HNRNPH1, GRK3, HLA-C, PRELID1, KDM5C, DOT1L

Decreased expression (100):
- SERPINA1 (serpin family A member 1)
- FN1 (fibronectin 1)
- SERPINE1 (serpin family E member 1)
- FBF1 (Fas binding factor 1)
- GAPDH (glyceraldehyde-3-phosphate dehydrogenase)
- PLOD2 (procollagen-lysine,2-oxoglutarate 5-dioxygenase 2)
- RERE (arginine-glutamic acid dipeptide repeats)
- EHBP1 (EH domain binding protein 1)
- DSPP (dentin sialophosphoprotein)
- SLC38A2 (solute carrier family 38 member 2)
- HSP90B1 (heat shock protein 90 beta family member 1)
- GPC3 (glypican 3)
- PLCB1 (phospholipase C beta 1)
- VCL (vinculin)
- SCD (stearoyl-CoA desaturase)
- LOC112694756 (uncharaterized LOC112694756)
- GPC6 (glypican 6)
- ENO1 (enolase 1)
- HSP90AB1 (heat shock protein 90 alpha family class B member 1)
- JMJD1C (jumonji domain containing 1C)
- TPT1 (tumor protein, translationally-controlled 1)
- PEG3 (paternally expressed 3)
- DST (dystonin)
- ATP1B1 (ATPase Na+/K+ transporting subunit beta 1)
- TBC1D8 (TBC1 domain family member 8)
- EGR1 (early growth response 1)
- CTNNA1 (catenin alpha 1)
- TMEM123 (transmembrane protein 123)
- FAM107B (family with sequence similarity 107 member B)
- MAML2 (mastermind like transcriptional coactivator 2)
- ANKRD1 (ankyrin repeat domain 1)
- FNDC3B (fibronectin type III domain containing 3B)
- P4HA1 (prolyl 4-hydroxylase subunit alpha 1)
- ITPR2 (inositol 1,4,5-trisphosphate receptor type 2)
- AHSG (alpha 2-HS glycoprotein)
- PERP (p53 apoptosis effector related to PMP22)
- PTCHD4 (patched domain containing 4)
- BMPR2 (bone morphogenetic protein receptor type 2)
- GK (glycerol kinase)
- ARIH1 (ariadne RBR E3 ubiquitin protein ligase 1)
- FTL (ferritin light chain)
- SOS1 (SOS Ras/Rac guanine nucleotide exchange factor 1)
- ZNF644 (zinc finger protein 644)
- PCBP2 (poly(rC) binding protein 2)
- CP (ceruloplasmin)
- SDC4 (syndecan 4)
- ERRFI1 (ERBB receptor feedback inhibitor 1)
- PABPC1 (poly(A) binding protein cytoplasmic 1)
- TRIO (trio Rho guanine nucleotide exchange factor)
- ROCK2 (Rho associated coiled-coil containing protein kinase 2)
- ZBTB20 (zinc finger and BTB domain containing 20)
- PDLIM5 (PDZ and LIM domain 5)
- RPLP1 (ribosomal protein lateral stalk subunit P1)
- USP34 (ubiquitin specific peptidase 34)
- MBNL2 (muscleblind like splicing regulator 2)
- SEPTIN9 (septin 9)
- EXT1 (exostosin glycosyltransferase 1)
- RPL11 (ribosomal protein L11)
- CRIM1 (cysteine rich transmembrane BMP regulator 1)
- ATXN1 (ataxin 1)
- RUNX1 (RUNX family transcription factor 1)
- PARD3 (par-3 family cell polarity regulator)
- ROBO1 (roundabout guidance receptor 1)
- MBNL3 (muscleblind like splicing regulator 3)
- LRMDA (leucine rich melanocyte differentiation associated)
- RPLP0 (ribosomal protein lateral stalk subunit P0)
- MAN1A1 (mannosidase alpha class 1A member 1)
- EIF4G3 (eukaryotic translation initiation factor 4 gamma 3)
- RPS24 (ribosomal protein S24)
- GNB1 (G protein subunit beta 1)
- DOCK4 (dedicator of cytokinesis 4)
- NPAS2 (neuronal PAS domain protein 2)
- ITGA1 (integrin subunit alpha 1)
- ARID4B (AT-rich interaction domain 4B)
- RPS8 (ribosomal protein S8)
- MKLN1 (muskelin 1)
- KTN1 (kinectin 1)
- STAU1 (staufen double-stranded RNA binding protein 1)
- HSPD1 (heat shock protein family D (Hsp60) member 1)
- WDR45B (WD repeat domain 45B)
- HP1BP3 (heterochromatin protein 1 binding protein 3)
- BIRC6 (baculoviral IAP repeat containing 6)
- ZFAND3 (zinc finger AN1-type containing 3)
- SOD2 (superoxide dismutase 2)
- NKD1 (NKD inhibitor of Wnt signaling pathway 1)
- APOB (apolipoprotein B)
- DSCAM (DS cell adhesion molecule)
- NFE2L2 (NFE2 like bZIP transcription factor 2)
- APLP2 (amyloid beta precursor like protein 2)
- GCC2 (GRIP and coiled-coil domain containing 2)
- ACSL4 (acyl-CoA synthetase long chain family member 4)
- PKP4 (plakophilin 4)
- EPAS1 (endothelial PAS domain protein 1)
- SMURF2 (SMAD specific E3 ubiquitin protein ligase 2)
- HSPA5 (heat shock protein family A (Hsp70) member 5)
- LMCD1 (LIM and cysteine rich domains 1)
- MALRD1 (MAM and LDL receptor class A domain containing 1)
- PAWR (pro-apoptotic WT1 regulator)
- UBE2D2 (ubiquitin conjugating enzyme E2 D2)
- AHNAK (AHNAK nucleoprotein)
